LJP007 HA1E 24H-ibrutinib-3.33
Homo sapiens, Enrichr library LINCS L1000 Chem Pert

Set type: genes differentially expressed after treatment with a drug or compound
Resource: https://clue.io/

Up-regulated or higher (41):
- BCL6 (BCL6 transcription repressor)
- BEX1 (brain expressed X-linked 1)
- C1S (complement C1s)
- CHGB (chromogranin B)
- CHI3L1 (chitinase 3 like 1)
- CHI3L2 (chitinase 3 like 2)
- CHL1 (cell adhesion molecule L1 like)
- COL3A1 (collagen type III alpha 1 chain)
- DKK1 (dickkopf Wnt signaling pathway inhibitor 1)
- FABP5 (fatty acid binding protein 5)
- FMO2 (flavin containing dimethylaniline monoxygenase 2)
- FXYD3 (FXYD domain containing ion transport regulator 3)
- HDGFL3 (HDGF like 3)
- ID4 (inhibitor of DNA binding 4)
- IFI27 (interferon alpha inducible protein 27)
- IFITM1 (interferon induced transmembrane protein 1)
- ISG20 (interferon stimulated exonuclease gene 20)
- MAPT (microtubule associated protein tau)
- MMP12 (matrix metallopeptidase 12)
- NEBL (nebulette)
- NR2F6 (nuclear receptor subfamily 2 group F member 6)
- NTS (neurotensin)
- PENK (proenkephalin)
- PLSCR1 (phospholipid scramblase 1)
- POSTN (periostin)
- RGS4 (regulator of G protein signaling 4)
- RSAD2 (radical S-adenosyl methionine domain containing 2)
- SAT1 (spermidine/spermine N1-acetyltransferase 1)
- SEL1L3 (SEL1L family member 3)
- SERPINA1 (serpin family A member 1)
- SERPINA3 (serpin family A member 3)
- STAT1 (signal transducer and activator of transcription 1)
- STC2 (stanniocalcin 2)
- SULF1 (sulfatase 1)
- TGIF1 (TGFB induced factor homeobox 1)
- TMEM14A (transmembrane protein 14A)
- TMEM176B (transmembrane protein 176B)
- TNFSF10 (TNF superfamily member 10)
- TRH (thyrotropin releasing hormone)
- TRIM22 (tripartite motif containing 22)
- TRPS1 (transcriptional repressor GATA binding 1)

Down-regulated or lower (42):
- ADARB1 (adenosine deaminase RNA specific B1)
- ARG1 (arginase 1)
- ARHGAP29 (Rho GTPase activating protein 29)
- BASP1 (brain abundant membrane attached signal protein 1)
- BHLHE41 (basic helix-loop-helix family member e41)
- CALML5 (calmodulin like 5)
- CFD (complement factor D)
- CITED2 (Cbp/p300 interacting transactivator with ED-rich tail 2)
- CLC (Charcot-Leyden crystal galectin)
- CNIH4 (cornichon family member 4)
- CRELD2 (CRELD disulfide isomerase 2)
- CST6 (cystatin E/M)
- CST7 (cystatin F)
- DCLK1 (doublecortin like kinase 1)
- DEGS1 (delta 4-desaturase, sphingolipid 1)
- DHCR24 (24-dehydrocholesterol reductase)
- FBN1 (fibrillin 1)
- FBXO28 (F-box protein 28)
- GAL (galanin and GMAP prepropeptide)
- IGHD (immunoglobulin heavy constant delta)
- INAVA (innate immunity activator)
- IPO13 (importin 13)
- KLK5 (kallikrein related peptidase 5)
- KLK6 (kallikrein related peptidase 6)
- KLK7 (kallikrein related peptidase 7)
- LORICRIN (loricrin cornified envelope precursor protein)
- MS4A3 (membrane spanning 4-domains A3)
- NRN1 (neuritin 1)
- NVL (nuclear VCP like)
- ORC1 (origin recognition complex subunit 1)
- PALMD (palmdelphin)
- RNASE1 (ribonuclease A family member 1, pancreatic)
- S100A8 (S100 calcium binding protein A8)
- SPON1 (spondin 1)
- TFAP2B (transcription factor AP-2 beta)
- TMPRSS3 (transmembrane serine protease 3)
- TPSAB1 (tryptase alpha/beta 1)
- TYMS (thymidylate synthetase)
- VDAC1 (voltage dependent anion channel 1)
- WDR26 (WD repeat domain 26)
- WT1 (WT1 transcription factor)
- YBX3 (Y-box binding protein 3)
